Gene set: Beta-Estradiol 3-Benzoate-2 mg/kg in Corn Oil-Rat-Liver-1d
Species: Rattus norvegicus
Database: Enrichr library DrugMatrix
Set type: genes differentially expressed in rat or human cells and tissues after a compound
Resource: https://ntp.niehs.nih.gov/drugmatrix/

Up-regulated or higher (309):
Abcf1 Acaa2 Acadl Acadvl Acox2 Adi1 Adora3 Adprs Adra2b Adtrp Akr1c14 Akr1d1 Akr7a3 Alcam Apoa1 Apoc1 ARD1 Arf5 Arhgef7 Armc10 Arpc1a Asgr2 Atp5f1d Atp5mc2 Atp5mc3
Atp5pb Atp5po Atp6v1c1 Baat Babam2 Banf1 Bet1 Bola1 Bri3 Bsg Btf3 Bzw1 C18h18orf32 C1h11orf98 C1h9orf85 C9 Camk1 Capn15 Cavin3 Cbr4 Ccdc126 Cd302 Cdo1 Cisd1 Clpp
Cmbl Cmc1 Cops9 Cox14 Cox19 Cox7a2l Cplx2 Cpt1a Cstb Cyb5a Cycs Cyp2a2 Cyp2c22 Cyp2c6 Cyp2e1 Dapk1 Dctpp1 Dcxr Dhrs1 Dmac1 Dnajc15 Dohh Dram2 Dusp2 Eci3
Eef2 Eif2s1 Eif2s2 Eif3g Eif4a1 Eif5 Enpp2 Ephx1 Erlin1 Esd Exosc5 Faap24 Fkbp11 Fkbp1a Fmo5 Gadd45gip1 Gars1 Gdi2 Gemin6 Glyatl2 Grpel1 Gsta3 Gusb Haao Hacl1
Hadh Hao2 Herpud1 Higd2a Hmgcs1 Hprt1 Hsd17b2 Hspa8 Hspb8 Hspe1 Htra1 Iah1 Ibsp Il1rap Immt Inhbe Ipo7 Isca2 Isoc2b Jade1 Jagn1 Kdelr1 Kgd4 Khk Klkb1
Kmt2b Lage3 Lamtor1 Lias Lmcd1 Lurap1l Macrod1 Manba Map2k5 Marchf6 Mat2b Mbl1 Mboat2 Mcee Mcrip2 Mdh2 Mgat1 Mgmt Mgst1 Mmp2 Mpc1 Mrpl16 Mrpl17 Mrpl28 Mrpl32
Mrpl42 Mrpl43 Mrpl53 Mrpl9 Mrps14 Mrps23 Mrps24 Mrps33 Mrps7 Msrb1 Mtarc1 Mtch2 Mterf4 Nae1 Nap1l4 Naxd Naxe Ndufa5 Ndufb11 Ndufb8 Nfe2l2 Nit2 Nme1 Npc2 Npm1
Nptxr Nrep Nsun2 Nubp1 Orm1 Pabir1 Papss1 Pbld1 Pccb Pemt Pfdn1 Pfkfb1 Phb2 Pigu Pklr Pld2 Pnpla2 Pold4 Pole4 Polg2 Polr2i Pop5 Ppa1 Ppie Ppp1ca
Prdx4 Prodh2 Psmb10 Psmb7 Psmd3 Psmd6 Psme1 Psph Puf60 Rab11a Rab29 Rab5if Rae1 Rai14 Rbks Rbp1 Rdh11 Rexo2 RGD1561181 RGD1563521 Rheb Rhoc Rnd2 Rnf5 Rnls
Rpl10a Rpl12 Rpl23 Rpl39 Rps10 Rps11 Rps15 Rps19 Rps20 Rps3a Rps6 Rpsa S100a16 S100a4 Sar1b Sars1 Scn4a Sdf2l1 Sdhb Sds Sec11a Sec23b Selenof Selenop Selenow
Serpina3c Sert1 Sfr1 Skic8 Slc22a18 Slc25a33 Slc37a4 Slc40a1 Smad5 Smim14 Smim7 Smim8 Snrnp25 Snw1 Srsf11 Ssna1 Stap2 Stmp1 Sub1 SULT1C1 Sult1e1 Sult2a1 Tacr1 Tagln2 Tbca
Tbce Tceal9 Timm17b Tmed7 Tmem126a Tmem147 Tmem14c Tmem205 Tmem223 Tmem256 Tmt1a Tnfrsf9 Tpd52l2 Trir Tsku Tspan12 Ttc1 Txn1 Uba2 Ubxn6 Ugt2b15 Uqcc2 Uqcrc2 Usp3 Usp5
Uxt Vps29 Vps51 Wdr11 Wdr12 Wfdc2 Yipf1 Yrdc Zfand6

Down-regulated or lower (291):
Aadat, Abat, Abcb11, Abcc6, Abi1, Acaa1b, Acadm, Acly, Acox1, Acsl3, Acss2, Adh1c, Adhfe1, Adipor2, Akr1a1, Alb, Aldh6a1, Amfr, Ang, Ankrd13c, Aox1, Ap2m1, Apoa2, Apoa5, Apoe,
Arap1, As3mt, Asgr1, Asic3, Aspg, Tat, Atp5f1a, Atp5f1c, Atp5mf, Atp6ap2, Avpr1a, Bach1, Bmal1, C17h6orf62-ps1, C1qb, C1s, C3, C4bpa, C4bpb, Ca3, Cbs, Ccdc47, Cd14, Cd74, Ces1c,
CES5, Cfi, Chpt1, Churc1, Cisd3, Clpx, Cnot10, Col18a1, Comt, Copa, Copz1, Cox7b, Cp, Cpb2, Crat, Csad, Cth, Ctsc, Ctss, Cxcl9, Cyp1a2, Cyp2c11, Cyp2f4, Cyp3a18, Cyp3a23-3a1,
Cyp51, Ddc, Depp1, Dgat2, Dhtkd1, Dlc1, Dmgdh, Dnajc3, Ebp, Echs1, Egfr, Ehhadh, Ei24, Emc10, Enpp3, Etfb, Ethe1, F10, Fabp1, Fabp7, Fads1, Fads2, Fam120a, Fasn, Fbp1,
Fbxo9, Fetub, Fgb, Fh, Fth1, Furin, G0s2, G3bp2, G6pc1, Gamt, Gbe1, Gc, Gck, Gckr, Gjd2, Gk, Glrx3, Glul, Gnmt, Gsta2, Gstm1, H1f0, Hebp1, Helz2, Hmgn1,
Hnrnpm, Hp, Hrg, Hsd17b10, HSD3B, Hspa5, Icam1, Id2, Idi1, Insig2, Insyn1, Ip6k1, Irak1, Itih3, Itih4, Kank1, Kctd6, Kdelr2, Kynu, Lamp2, Lcat, Ldha, Ldhal1, Lipc, LOC120101643,
LOC302085, Lrpap1, Lrpprc, Luc7l2, Maob, Mgat4b, Mif, Mpdu1, Mrfap1, Mrpl27, Mrps35, Mrps5, Msmo1, Mst1, Mtarc2, Myh9, Ndufb10, Ndufb7, Ndufs2, Ndufv2, Nherf1, Ninj1, Nipsnap1, Nme2, Notch2,
Nr1h3, Nr1h4, Nsdhl, Oaf, Os9, P4hb, Pacc1, Papss2, Pdia3, Pdia4, Pdia5, Pgap6, Pgk1, Pgrmc1, Pgrmc2, Phlda3, Pigr, Pitpnb, Plg, Plpp3, Pmvk, Pnrc1, Pon1, Pon2, Ppcs,
Ppp1r3c, Ppp2ca, Ppp2r1b, Prelid1, Prph, Psma2, Psmb4, Psmd11, Psmd2, Psme4, Psmg1, Pts, Pttg1ip, Pxmp2, Rab6a, Ran, Rarres2, Rbbp7, Rdh7, Reep6, Retsat, Rfc1, RGD1564906, RGD1565157, Rida,
Rnase4, Rnf8, Rpl29, Rpl32, Rpl35a, Rpl6, Rps17, Rps8, RT1-Da, Scarb1, Scp2, Sdc2, Selenbp1, Serf2, Serpina3m, Serpina3n, Serpind1, Serping1, Shmt2, Sigmar1, Slc10a1, Slc22a1, Slc22a7, Slc25a25, Slc25a3,
Slc27a2, Slco2b1, Smpd1, Smpdl3a, Sod1, Son, Sparc, Spcs3, Srd5a1, Stac3, Stard10, Sult1a1, Sumo3, Tgoln2, Timm10, Timm23, Timm8a1, Tle5, Tln2, Tmbim6, Tmed9, Tmem150a, Tmem176a, Tmem254, Tmem97,
Tpt1, Tsc22d1, Tspan31, Ubqln1, Upb1, Uqcrh, Usp18, Vamp4, Vdac2, Vdac3, Vmp1, Vtn, Wbp1l, Wbp2, Xpo7, Zfp36l1
